3-hydroxy-DL-kynurenine-4681
Homo sapiens, Harmonizome dataset CMAP Signatures of Differentially Expressed Genes for Small Molecules

Set type: small molecule perturbation
Association: gene-small molecule associations by differential expression of gene following small molecule perturbation
Measurement: gene expression by microarray

Increased expression (99):
- LY6G6C (lymphocyte antigen 6 family member G6C)
- CADM4 (cell adhesion molecule 4)
- CSPG4 (chondroitin sulfate proteoglycan 4)
- TADA3 (transcriptional adaptor 3)
- AIF1 (allograft inflammatory factor 1)
- TSPAN9 (tetraspanin 9)
- LILRB3 (leukocyte immunoglobulin like receptor B3)
- LAMC2 (laminin subunit gamma 2)
- NPC1 (NPC intracellular cholesterol transporter 1)
- TEX14 (testis expressed 14, intercellular bridge forming factor)
- TMEM121 (transmembrane protein 121)
- CCDC170 (coiled-coil domain containing 170)
- HIC2 (HIC ZBTB transcriptional repressor 2)
- GOSR2 (golgi SNAP receptor complex member 2)
- HHAT (hedgehog acyltransferase)
- NUDC (nuclear distribution C, dynein complex regulator)
- SEMA4F (ssemaphorin 4F)
- TCP11L1 (t-complex 11 like 1)
- ZNF214 (zinc finger protein 214)
- GCNT3 (glucosaminyl (N-acetyl) transferase 3, mucin type)
- CNTN5 (contactin 5)
- LECT2 (leukocyte cell derived chemotaxin 2)
- ING2 (inhibitor of growth family member 2)
- KIF25-AS1 (KIF25 antisense RNA 1)
- RNF6 (ring finger protein 6)
- MVD (mevalonate diphosphate decarboxylase)
- OAS1 (2'-5'-oligoadenylate synthetase 1)
- PLBD1 (phospholipase B domain containing 1)
- MST1 (macrophage stimulating 1)
- CYP2A6 (cytochrome P450 family 2 subfamily A member 6)
- NFATC1 (nuclear factor of activated T cells 1)
- STRA6 (signaling receptor and transporter of retinol STRA6)
- WDR62 (WD repeat domain 62)
- AK5 (adenylate kinase 5)
- P2RY13 (purinergic receptor P2Y13)
- GRM4 (glutamate metabotropic receptor 4)
- HPS1 (HPS1 biogenesis of lysosomal organelles complex 3 subunit 1)
- PCDHB3 (protocadherin beta 3)
- PASK (PAS domain containing serine/threonine kinase)
- NAB2 (NGFI-A binding protein 2)
- TFAP2C (transcription factor AP-2 gamma)
- HGD (homogentisate 1,2-dioxygenase)
- RNF122 (ring finger protein 122)
- GIMAP6 (GTPase, IMAP family member 6)
- CARTPT (CART prepropeptide)
- FYB1 (FYN binding protein 1)
- TRIM29 (tripartite motif containing 29)
- VASH1 (vasohibin 1)
- UBXN1 (UBX domain protein 1)
- PSMB1 (proteasome 20S subunit beta 1)
- LRRFIP1 (LRR binding FLII interacting protein 1)
- EML2 (EMAP like 2)
- SUGP1 (SURP and G-patch domain containing 1)
- IRF5 (interferon regulatory factor 5)
- IL18R1 (interleukin 18 receptor 1)
- MARK4 (microtubule affinity regulating kinase 4)
- NOVA2 (NOVA alternative splicing regulator 2)
- DPF1 (double PHD fingers 1)
- SLC1A6 (solute carrier family 1 member 6)
- MRPL20 (mitochondrial ribosomal protein L20)
- TP53I11 (tumor protein p53 inducible protein 11)
- SDHD (succinate dehydrogenase complex subunit D)
- RPS14 (ribosomal protein S14)
- DTX2 (deltex E3 ubiquitin ligase 2)
- RECQL5 (RecQ like helicase 5)
- CACNG1 (calcium voltage-gated channel auxiliary subunit gamma 1)
- CACYBP (calcyclin binding protein)
- ZNF268 (zinc finger protein 268)
- SERPINB3 (serpin family B member 3)
- E2F4 (E2F transcription factor 4)
- PF4 (platelet factor 4)
- CSHL1 (chorionic somatomammotropin hormone like 1)
- FBRS (fibrosin)
- AAGAB (alpha and gamma adaptin binding protein)
- ZFP36L1 (ZFP36 like 1 zinc finger CCCH-type)
- PCDHGB6 (protocadherin gamma subfamily B, 6)
- GGA2 (golgi associated, gamma adaptin ear containing, ARF binding protein 2)
- EXO5 (exonuclease 5)
- GGA3 (golgi associated, gamma adaptin ear containing, ARF binding protein 3)
- APOC4 (apolipoprotein C4)
- CLEC11A (C-type lectin domain containing 11A)
- NFKBIB (NFKB inhibitor beta)
- CD80 (CD80 molecule)
- CXCR6 (C-X-C motif chemokine receptor 6)
- PCNX1 (pecanex 1)
- ADGRB2 (adhesion G protein-coupled receptor B2)
- ATXN7L1 (ataxin 7 like 1)
- FAM131B (family with sequence similarity 131 member B)
- UTP14A (UTP14A small subunit processome component)
- NSD2 (nuclear receptor binding SET domain protein 2)
- PLXNB3 (plexin B3)
- NOD1 (nucleotide binding oligomerization domain containing 1)
- HLF (HLF transcription factor, PAR bZIP family member)
- LGALS8 (galectin 8)
- LYVE1 (lymphatic vessel endothelial hyaluronan receptor 1)
- SPACA9 (sperm acrosome associated 9)
- SHOX2 (SHOX homeobox 2)
- TAOK2 (TAO kinase 2)
- ENPEP (glutamyl aminopeptidase)

Decreased expression (96):
ABCG2, AFF4, AGMAT, AGO4, ALB, ATP1A3, B3GALT4, B3GNT3, CAMKMT, CDK6, CDKL3, CHRDL1, CHRNA10, CLCN5, CMKLR2, CNN1, CORO1A, CORO2B, CPPED1, CYP17A1, CYP7B1, DNAJC28, DNAJC3, DUOX2, ERCC5,
ERN2, FAM184A, FBXO31, FKBP10, FOXN2, FRMPD1, GABBR1, GABRA2, GNG3, GPC3, H4C5, HOXA1, HOXA6, HOXC5, HRH2, IBA57, IDI2-AS1, IFT140, IGFBP1, INKA2, JCAD, JHY, KLF3, KLHL25, KRT33A,
LMTK1, LOC257152, LYPD3, MCC, MGAT4A, MRM1, MTA2, MYO1F, MYOZ3, NAG18, NDP, NEUROD1, NME5, NNAT, NPPB, NTF3, OLFM4, OR7E47P, OSBP2, PDE11A, PDE6B, PIM2, PMCHL1, PPP1R3C, PRKG2,
PRM2, PRO2964, PRSS22, RHBDF2, RIGI, RNF126P1, SCGB2A2, SCN1B, SCUBE3, SFTPA2, SIRT2, SIX3, SPINK1, TCEAL2, TENM1, TMEM212, VPS50, ZKSCAN3, ZNF549, ZNF747, ZNF768
